# CPD003 MCF7 24H-sertraline-10.0

Organism: Homo sapiens
Source: Enrichr library LINCS L1000 Chem Pert
Set type: genes differentially expressed after treatment with a drug or compound
Resource: https://clue.io/

Up-regulated or higher (52):
- ADH5 (alcohol dehydrogenase 5 (class III), chi polypeptide)
- CNOT7 (CCR4-NOT transcription complex subunit 7)
- ADCY9 (adenylate cyclase 9)
- DKFZP434A062 (uncharacterized LOC26102)
- HUS1 (HUS1 checkpoint clamp component)
- CBFA2T2 (CBFA2/RUNX1 partner transcriptional co-repressor 2)
- CLU (clusterin)
- BATF (basic leucine zipper ATF-like transcription factor)
- BHLHE40 (basic helix-loop-helix family member e40)
- NAXD (NAD(P)HX dehydratase)
- CLN5 (CLN5 lysosomal BMP synthase)
- COPZ1 (coat protein complex I subunit zeta 1)
- XK (X-linked Kx blood group antigen, Kell and VPS13A binding protein)
- MEIS3P1 (Meis homeobox 3 pseudogene 1)
- DNAJC6 (DnaJ heat shock protein family (Hsp40) member C6)
- GMNN (geminin DNA replication inhibitor)
- RPAP1 (RNA polymerase II associated protein 1)
- NOC2L (NOC2 like nucleolar associated transcriptional repressor)
- CACNA1D (calcium voltage-gated channel subunit alpha1 D)
- DLGAP1 (DLG associated protein 1)
- ANGPT2 (angiopoietin 2)
- NPR1 (natriuretic peptide receptor 1)
- CLPX (caseinolytic mitochondrial matrix peptidase chaperone subunit X)
- NCK1 (NCK adaptor protein 1)
- OAZ2 (ornithine decarboxylase antizyme 2)
- MAP2K2 (mitogen-activated protein kinase kinase 2)
- CDC20 (cell division cycle 20)
- IL22RA1 (interleukin 22 receptor subunit alpha 1)
- ARHGEF18 (Rho/Rac guanine nucleotide exchange factor 18)
- ANK2 (ankyrin 2)
- NRIP3 (nuclear receptor interacting protein 3)
- KCND3 (potassium voltage-gated channel subfamily D member 3)
- GHR (growth hormone receptor)
- MTMR7 (myotubularin related protein 7)
- DSG2 (desmoglein 2)
- ETAA1 (ETAA1 activator of ATR kinase)
- NOTCH1 (notch receptor 1)
- CACYBP (calcyclin binding protein)
- ZNF10 (zinc finger protein 10)
- MSH6 (mutS homolog 6)
- PTGDR (prostaglandin D2 receptor)
- KCNJ16 (potassium inwardly rectifying channel subfamily J member 16)
- CRISP1 (cysteine rich secretory protein 1)
- ITGB5 (integrin subunit beta 5)
- ANXA2P1 (annexin A2 pseudogene 1)
- KRT31 (keratin 31)
- CHRDL1 (chordin like 1)
- TM9SF1 (transmembrane 9 superfamily member 1)
- CDC14A (cell division cycle 14A)
- NBR1 (NBR1 autophagy cargo receptor)
- NCR3 (natural cytotoxicity triggering receptor 3)
- AOX1 (aldehyde oxidase 1)

Down-regulated or lower (15):
- CASKIN2 (CASK interacting protein 2)
- CCDC33 (coiled-coil domain containing 33)
- MYBL2 (MYB proto-oncogene like 2)
- CMAS (cytidine monophosphate N-acetylneuraminic acid synthetase)
- CIB2 (calcium and integrin binding family member 2)
- PMS2P3 (PMS1 homolog 2, mismatch repair system component pseudogene 3)
- DCPS (decapping enzyme, scavenger)
- SZRD1 (SUZ RNA binding domain containing 1)
- CCDC40 (coiled-coil domain 40 molecular ruler complex subunit)
- ABHD5 (abhydrolase domain containing 5, lysophosphatidic acid acyltransferase)
- WDR26 (WD repeat domain 26)
- GNAQ (G protein subunit alpha q)
- CDKN1C (cyclin dependent kinase inhibitor 1C)
- ASGR2 (asialoglycoprotein receptor 2)
- DCP1A (decapping mRNA 1A)
